Organism: Homo sapiens
Source: Enrichr library Drug Perturbations from GEO
Set type: genes differentially expressed after treatment with a drug or compound
Resource: http://www.ncbi.nlm.nih.gov/geo/

Up-regulated or higher (330):
ABHD5, ACIN1, ADARB2, ADRB2, AFF1, AIM2, AKAP19, AKR1C3, ALOX12, ANKRD22, APOL6, ARB2A, ARFIP1, ARHGAP45, ASRGL1, BACE2, BAMBI, BATF2, BEX3, BICD2, BMX, BTNL3, C1orf174, C4BPA, C8ORF60,
C8orf88, CA4, CALCOCO1, CASP5, CAT, CAVIN2, CBX1, CCNL1, CCR2, CCR7, CD163, CDC42EP3, CEBPZOS, CEMIP2, CEP63, CHMP4B, CHPT1, CHRM3-AS2, CHST2, CISH, CLEC4D, CNNM3, COPS3, CPA3, CR1,
CRIPAK, CST7, CTDSP2, CYB5D1, CYP1B1, CYP26B1, DAAM2, DAPK1-IT1, DDIAS, DDX3Y, DDX42, DISC1, DNAAF11, DNAJB6, DPYSL2, DRAP1, DSC2, DSP, DTD1, DUSP3, DUSP5, EGR1, EID3, EIF1AY, EIF3C,
EIF4G3, ELOVL7, F8A1, FCRL1, FFAR3, FGD4, FGF13, FHDC1, FKBP5, FKBP9, FKRP, FLI1, FLJ00290, FNIP1, FOSL2, FTX, GALM, GALNT6, GGTA1P, GIMAP6, GIMAP7, GIMAP8, GJB6, GNG11, GNL3L,
GNS, GOLGA8B, GRB10, GUSBP15, H4C4, HBD, HBG2, HBQ1, HDC, HHEX, HIP1, HIPK3, HLA-DPA1, HSP90AB1, HSPH1, HTATSF1P2, HTRA4, IFT56, IL13RA1, IL15, IL6R, INHBB, ISOC1, JAK1, JUP,
KCTD11, KDM5D, KIAA0040, KIF21B, KIF28P, KLF10, KMT2C, KREMEN1, LBH, LDHB, LGALS9, LGSN, LHFPL2, LINC00294, LINC01093, LINC01410, LMNB1, LMO2, LOC100128737, LOC100133583, LOC100134822, LOC100287024, LOC100288781, LOC100289610, LOC100505937,
LOC100505956, LOC100506312, LOC100506585, LOC100506922, LOC100506992, LOC100507025, LOC100507525, LOC100507620, LOC100509635, LOC101929681, LOC142937, LOC158402, LOC440983, LOC646470, LOC646626, LOC728175, LONP2, LRRN1, LSMEM1, LTA4H, LYZ, MAB21L3, MAFB, MAL, MAP2K6,
MAPK13, MAPK14, MARF1, MARK4, MEN1, MIR646HG, MKRN2, MLH3, MMP9, MRFAP1L1, MS4A2, MS4A3, MSL2, MT-ND6, MTMR3, MYL9, MYOM2, MZT2A, NFE2, NFE2L2, NFKBIZ, NLRC3, NLRC4, NLRP1, NLRP6,
NRGN, NRN1, NRROS, NUAK2, NUCB1, OLAH, OR2W3, ORM1, ORM2, OTUD3, OVCH1-AS1, PAGR1, PAPSS1, PATL1, PCED1B, PCMTD1, PDZK1IP1, PF4, PF4V1, PIK3CD, PKD1P1, PKN3, PLCL1, PLD6, PLEKHO2,
PLK2, PLSCR4, PMM2, PPBP, PPIL3, PPP1R15A, PRELID3B, PRKAR2B, PRMT5-AS1, PRORP, PRR12, PRUNE2, PTBP3, PTGS1, PTK2B, PXN, RAVER1, RCSD1, RNF135, RPH3A, RPL22, RPL3, RPL36A, RPS23, RPS4Y1,
RTN1, RUMY4, S100P, SCML4, SF3A3, SIGLEC5, SIGLEC9, SIK1, SIPA1L1, SIPA1L2, SIRAL2, SIRPB2, SLC24A4, SLC25A39, SLC26A8, SLC2A14, SLC2A3, SLC67A2, SLC7A5P2, SLC8A1, SLFN5, SMA4, SMG1P1, SMIM26, SMIM3,
SNHG16, SNORA21, SNORA28, SNORA68, SOAT1, SORD, SORT1, SPCS2, SPTLC2, SRPK1, SSPN, STAT5B, STRN4, SUPT16H, SYNE1, SYNE2, TIAM1, TIMP1, TLX1, TMEM121B, TMEM164, TMEM63C, TNF, TNFSF8, TP53,
TPK1, TPST1, TRBV27, TRIB2, TRIM23, TRIM58, TRIM6, TRIOBP, TRPM6, TSHZ3, TTC7B, TTTY1, TUBB1, UBE2J1, UBN1, UHMK1, USP9Y, UVSSA, VCAN, VCP, VNN1, VOPP1, VPS37B, VWA8, ZC3HAV1,
ZNF107, ZNF431, ZNF630, ZNF746, ZNG1A

Down-regulated or lower (270):
A2M-AS1 ACADM ACCS ACP3 ACP5 ADAT1 AGTRAP AK3 ANKRA2 ANXA1 ANXA4 ANXA5 ANXA6 AREG ARSA BARX1 BCKDK BCL11A BCLAF3 BORCS7 BRI3BP BTNL8 C15orf40 CCDC146 CCL3
CCL4 CCR3 CCRL2 CD48 CD69 CD8A CD93 CEACAM4 CEBPD CEP192 CHAC2 CHST7 CIB1 CLASRP CLEC12A CLEC12B CLEC4A CLIC3 CLPTM1 CMC1 CMPK2 COL9A3 COMMD8 COPB1 CUTALP
CXCL6 DCP1A DCXR DDIT4 DDX17 DDX60 DENND4A DERA DMTF1 DPY19L3 DSTN DUT EFHC1 ELAPOR1 ENDOG EPSTI1 ERO1A ESCO1 EXT2 FAAP24 FAM177A1 FAM3B FAR2 FLVCR1 FOLR3
FRY-AS1 FUZ GEMIN7 GMPPA GNA15 GNAI2 GNLY GOLGA6L5P GPR171 GPR183 GPX3 GRAMD1C GSAP GSKIP GZMB GZMH GZMK GZMM H2BC8 HCG27 HCP5 HDHD3 HERC5 HES4 HES7
HIGD1A HLA-DRB3 HNRNPU HOTAIRM1 HOXA5 ID2B IDO1 IFI44L IFI6 IGHG2 ITGAE JADE1 JCHAIN JSRP1 KANSL1 KBTBD7 KCNH1 KIFBP KLHL15 KLHL5 KLRC1 KLRD1 KLRG1 KYAT3 LAP3
LIG4 LILRA3 LINC00324 LMNTD2 LOC100129463 LOC100131015 LOC100270804 LOC100286909 LOC100506162 LOC100506748 LOC100510692 LOC101928893 LOC102724094 LOC403323 LOC642361 LOC729839 LRRC37A2 LRRC70 LTF LXN MALAT1 MAP7 MARCKSL1 MATK MCEMP1
MCOLN1 MED30 METTL23 MICU2 MIF MNMIP1 MX1 MXRA7 NAIP NCKAP1L NECTIN2 NMUR1 NOD2 NPTN-IT1 OSCP1 OSER1 OXA1L P2RY14 PARP6 PCDH8 PCDHA3 PDCD10 PDZD8 PER1 PGAM2
PGGHG PHOSPHO1 PI3 PITPNM1 PLA2G4A PLGLA PLPPR3 POLI POLR2J3 PPIB PPIP5K2 PRDM12 PSMC6 PSPH RAB33A RAB5C RALGDS RAPGEF1 RAPGEF6 REV3L RFX2 RGPD1 RGPD4 RGPD8 RGS1
RIPK3 RNASE2 RNASE3 RNASE6 RNF167 RNF4 RNFT1 RPN2 RPS26 RPS6KB2 RSAD2 RSPH10B2 S100A4 SAMSN1 SAXO6 SDHAP2 SDHD SECISBP2L SERPINB9P1 SGK3 SLC16A6 SLC20A1 SLC36A4 SLC7A7 SLFN12
SLPI SNORD89 SNX16 SPAG1 SPP1 STARD3 SUPV3L1 SYAP1 TAGLN2 TAX1BP3 TCFL5 TCTN1 TEN1 TET2 THAP6 THBD TIGAR TMEM123 TMEM14C TMEM154 TMEM170B TMEM200B TMEM272 TMEM45B TMEM71
TREML3P TRERF1 TREX1 UAP1 UHRF2 UMAD1 UTS2 XAF1 XIST XPO1 YBEY YWHAQ ZBTB48 ZCCHC8 ZNF266 ZNF267 ZNF324 ZNF654 ZNF671 ZNHIT3

Gene list: methotrexate DB00563 human GSE41831 sample 2600
Study: GSE41831
